BRD-K95655893_VEGF Receptor 3 Kinase Inhibitor, MAZ51_A375_24.0_h_10.0_um
Homo sapiens, Harmonizome dataset LINCS L1000 CMAP Signatures of Differentially Expressed Genes for Small Molecules

Set type: small molecule perturbation
Association: gene-small molecule associations by differential expression of gene following small molecule perturbation
Measurement: gene expression by L1000 assay

Increased expression (93):
1060P11.3, ACSL1, ACTG2, AKAP8L, AMIGO2, AREG, ARPP19, ASS1, ATF3, BAX, CCN1, CCN2, CCR7, CD24, CDC42EP3, CDKN1A, CHAC1, CHI3L1, CLDN3, CLIC5, CRYAB, CSGALNACT2, CXCL8, CYTIP, DDB2,
DHRS2, DNAJB2, DUSP1, FAS, FCMR, FDXR, FHL2, FLG, GADD45A, GAS6, GBP2, GLIPR1, GLS, H1-2, H2AC6, H2BC12, H2BC12L, H2BC5, H2BC6, H2BC7, H2BC9, H3C10, HEPH, HES1, HMOX1,
HSPA4L, HSPA9, HSPB8, IER5, IFRD1, IGF1R, JMJD6, JUN, KCTD5, KLF6, KRT14, KRT20, KRT81, LRRFIP1, MMP3, MT1E, MT1X, MUC2, NEAT1, NKTR, OLFM4, PEG10, PLK2, PTPRC, RCBTB2,
SAMSN1, SESN1, SFRP1, STAB1, STK17A, THBS1, TIGAR, TIPARP, TMEM158, TMPRSS3, TOB1, TPBG, TRBC1, TRIM22, TSPYL5, ZDHHC11, ZMAT3, ZNF91

Decreased expression (101):
- ORM1 (orosomucoid 1)
- COL3A1 (collagen type III alpha 1 chain)
- UCHL1 (ubiquitin C-terminal hydrolase L1)
- GINS1 (GINS complex subunit 1)
- HADH (hydroxyacyl-CoA dehydrogenase)
- SLIT2 (slit guidance ligand 2)
- TMSB15A (thymosin beta 15A)
- FOXC1 (forkhead box C1)
- RPS5 (ribosomal protein S5)
- MMP7 (matrix metallopeptidase 7)
- TGM2 (transglutaminase 2)
- CTSH (cathepsin H)
- PLPP3 (phospholipid phosphatase 3)
- HDAC9 (histone deacetylase 9)
- KIF11 (kinesin family member 11)
- ZWINT (ZW10 interacting kinetochore protein)
- PCLAF (PCNA clamp associated factor)
- KIF18B (kinesin family member 18B)
- RAB13 (RAB13, member RAS oncogene family)
- SPEN (spen family transcriptional repressor)
- HS3ST1 (heparan sulfate-glucosamine 3-sulfotransferase 1)
- BNIP3 (BCL2 interacting protein 3)
- CDK1 (cyclin dependent kinase 1)
- ALDH1A1 (aldehyde dehydrogenase 1 family member A1)
- STMN1 (stathmin 1)
- COL5A2 (collagen type V alpha 2 chain)
- ADGRG6 (adhesion G protein-coupled receptor G6)
- AURKB (aurora kinase B)
- DBI (diazepam binding inhibitor, acyl-CoA binding protein)
- UBE2A (ubiquitin conjugating enzyme E2 A)
- C3 (complement C3)
- TCIM (transcriptional and immune response regulator)
- HNRNPDL (heterogeneous nuclear ribonucleoprotein D like)
- HOPX (HOP homeobox)
- FGB (fibrinogen beta chain)
- MEIS1 (Meis homeobox 1)
- STK39 (serine/threonine kinase 39)
- AKAP12 (A-kinase anchoring protein 12)
- CCNA2 (cyclin A2)
- KIF15 (kinesin family member 15)
- MSLN (mesothelin)
- HMGA2 (high mobility group AT-hook 2)
- UPK1B (uroplakin 1B)
- CCNE2 (cyclin E2)
- HEY1 (hes related family bHLH transcription factor with YRPW motif 1)
- SPARC (secreted protein acidic and cysteine rich)
- DLGAP5 (DLG associated protein 5)
- ADAM28 (ADAM metallopeptidase domain 28)
- MGP (matrix Gla protein)
- IGFBP7 (insulin like growth factor binding protein 7)
- HLA-DRA (major histocompatibility complex, class II, DR alpha)
- PGM1 (phosphoglucomutase 1)
- ATXN1 (ataxin 1)
- RAB31 (RAB31, member RAS oncogene family)
- EGFL6 (EGF like domain multiple 6)
- FBXO5 (F-box protein 5)
- RRM2 (ribonucleotide reductase regulatory subunit M2)
- CCNF (cyclin F)
- MKI67 (marker of proliferation Ki-67)
- TIAM1 (TIAM Rac1 associated GEF 1)
- COL9A3 (collagen type IX alpha 3 chain)
- H2AX (H2A.X variant histone)
- KIF2C (kinesin family member 2C)
- MAOA (monoamine oxidase A)
- ALDH18A1 (aldehyde dehydrogenase 18 family member A1)
- STAU1 (staufen double-stranded RNA binding protein 1)
- MELK (maternal embryonic leucine zipper kinase)
- HMGB2 (high mobility group box 2)
- TFPI (tissue factor pathway inhibitor)
- MYH10 (myosin heavy chain 10)
- CPD (carboxypeptidase D)
- ANP32E (acidic nuclear phosphoprotein 32 family member E)
- GATM (glycine amidinotransferase)
- H4C3 (H4 clustered histone 3)
- ATF5 (activating transcription factor 5)
- CST3 (cystatin C)
- PSRC1 (proline and serine rich coiled-coil 1)
- RNF167 (ring finger protein 167)
- CENPF (centromere protein F)
- FGA (fibrinogen alpha chain)
- PSCA (prostate stem cell antigen)
- SFTPB (surfactant protein B)
- CD200 (CD200 molecule)
- TOP2A (DNA topoisomerase II alpha)
- STAG2 (STAG2 cohesin complex component)
- RUFY3 (RUN and FYVE domain containing 3)
- ALDH2 (aldehyde dehydrogenase 2 family member)
- MARCKSL1 (MARCKS like 1)
- MAN2A1 (mannosidase alpha class 2A member 1)
- TMED10 (transmembrane p24 trafficking protein 10)
- SLC37A4 (solute carrier family 37 member 4)
- LAMC1 (laminin subunit gamma 1)
- AKR1C1 (aldo-keto reductase family 1 member C1)
- SERPINA3 (serpin family A member 3)
- ASPM (assembly factor for spindle microtubules)
- NUSAP1 (nucleolar and spindle associated protein 1)
- RBP1 (retinol binding protein 1)
- AKR1C2 (aldo-keto reductase family 1 member C2)
- KRT13 (keratin 13)
- UBE2C (ubiquitin conjugating enzyme E2 C)
- RPS4Y1 (ribosomal protein S4 Y-linked 1)
